Set: BRD-K37387086
Species: Homo sapiens
Database: Harmonizome dataset LINCS L1000 CMAP Chemical Perturbation Consensus Signatures
Set type: small molecule perturbation
Association: gene-small molecule associations by differential expression of gene following small molecule perturbation
Measurement: gene expression by L1000 assay

Increased expression (238):
MSRA, ADGRA3, SYPL1, RSU1, SCRG1, YES1, ATP1B1, CADPS2, SAV1, FEZ1, LTBP1, HTATSF1, CDH3, HAO2, PCMT1, NDUFV2, FGL1, ALB, TCN1, ACTR2, MMP8, ORM1, CALB2, CMPK1, PLCG2,
ROPN1B, NTAN1, LMO2, RALBP1, PINK1, TSPYL5, EIF1B, HIBCH, SNX7, UPF3B, EPCAM, ANP32E, UTP11, NPY1R, SEPTIN11, POGK, MEF2A, CHI3L1, ADSS2, TSPYL4, LAT2, ARPC5, IDS, CDK14, HOXA5,
HPGD, ENPP1, AFG3L2, NRDC, LTF, CEACAM8, UGP2, AGPAT5, SMAD5, TMEM47, LPIN1, ATF6, MON2, MS4A3, ACADM, CAMP, RBM12B, PADI2, ARID5A, MAP7D3, DNAAF2, WASF1, B4GALT5, CRLF3, APOH,
F3, CPNE3, FNDC4, SLC17A5, GOLGA8H, PRDX4, AFTPH, RND3, MEST, FDFT1, IRS1, SS18, GOLGA8A, POP4, DDAH1, LRRN2, STK26, LGMN, YWHAB, MYO5A, SSR3, BPI, NME7, PFKFB2, RAB11FIP5,
RPS15, CHEK2, MACROH2A2, EPOR, SGK2, KYAT3, PHLDB1, UCHL5, PCSK1N, MRPL36, PRPF39, RGL1, ENOSF1, DMTN, EI24, PSD3, SNRPA1, MCCC1, DMTF1, NEMF, GYPB, UBE2V2, PTP4A1, RCAN1, CEACAM1,
MYL10, SLC30A9, MYL12B, CHMP3, CA8, STOM, SRPRB, MLEC, NUDT11, TBX19, NUCB2, TYW2, MGAT2, NCOA3, AREG, FGB, AOX1, PLAGL1, MUC1, TRMT11, PARD6B, BEX1, PPID, SYNM, TACC1,
LPIN2, ARHGEF6, KIDINS220, RMC1, CHMP2B, KCTD9, TBC1D1, JAK1, PNMA8A, PROM1, PLPBP, ANKRD12, EIPR1, STX7, PNLIPRP1, UGT2B28, YIF1B, IFT25, PARP1, MRPL4, DEFA4, RGS13, DEDD, RIOK3, TMOD3,
SERPINB10, KDSR, SERTAD2, DPP6, PGLYRP1, FGA, BECN1, NUP133, TSPO2, ALPL, MMP9, MYL12A, PTGER4, EHD3, DPY19L1P1, VRK1, RASA1, SKAP2, DPM1, MFAP3L, CTRL, ZNF286A, IVNS1ABP, HDDC2, TXNRD1,
B3GALNT1, MYD88, NRBF2, ATG4A, ANKRD17, MAPK9, PRSS1, MAN1A1, MFF, EGLN1, PTPN2, BUB1, ZNF75D, LHFPL6, DHRS9, MFGE8, UEVLD, STT3A, SERPINI2, SEH1L, CEPT1, TUFM, ARG1, DYNLT3, SLC25A24,
AKIRIN1, DARS1, SLC67A1, NDUFA10, SLC18A3, PLSCR1, ERCC1, VPS45, BCL2L2, NMD3, PCYOX1, ARNT, IQGAP2

Decreased expression (394):
CD3G, MAL, CD1B, ODAM, GZMM, CYSLTR2, CNTNAP2, MMP12, KRTAP1-3, CD247, CD1E, PBX3, F2RL3, WRNIP1, WNT5A, CNGA3, ZNF205-AS1, CPLANE1, ZNF571, PNPLA4, GRAP2, H2AP, TLX3, PRDM9, FBXL7,
HBE1, MAGEC3, CD3D, ARHGAP28, THSD4, RGS11, CCR7, CHRNA4, CORO2A, OR51E2, MYO3A, OCM2, CCR3, ACD, ZNF154, KCNV2, HNF4G, RPA4, TRHR, TRAT1, AMOT, TRPC5, NALF1, ADAMTS20, PDE6C,
IGF2BP1, HSF2BP, MAB21L1, HOXD12, CACNA2D2, ENOX1, ATP2A2, ARHGEF38, SOCS2, LGI1, CD3E, TRPM2, SLC6A4, RXRG, ITPR2, NACAD, BPY2, IL15, HRH4, RAG2, BRD3, PDE12, CHRNB4, POPDC2, PITX2,
CCR4, TLL1, NID1, FOXL2, LCT, PLAAT2, SPATA31F2P, TFAP2B, SGCG, ADGRV1, CCL24, FSD1, ZIC3, SMAD9, ELOA2, TMEM51, MEP1B, GRM3, ABCC8, ABCD2, MEP1A, CCR8, ADAM3A, VAMP5, HS3ST3B1,
CTAG2, DNASE2B, NONO, HEXA-AS1, PRMT7, AQP3, RLN1, GTPBP10, GS1-600G8.3, DENND5A, GNLY, OR2B2, ANGPTL8, CYP19A1, VHL, CDH5, TMX2, CDY1, GIP, TMEM80, USH2A, PAGE1, CDC14B, TBXT, DNAH17,
LINC00574, LOC100130331, DPP4, BFSP2, RAB30, CLCA2, GRM6, AKAP6, PART1, RBMY2FP, ARHGAP6, ANKRD40CL, NPY2R, CHRNA1, TAS2R9, SNTG2, ANGPTL2, FGR, NT5M, FRAT1, RIC8A, MMP27, AGL, CD1A, NRAP,
SYNGR4, COMMD9, COL5A1, ZNF407, CLSTN2, PPP2R2B, LTB, NBL1, AGBL3, RGS9, FOXF1, KIF13A, RLN2, SH2D4A, TBX3, TUBB1, CPS1, VWF, VIP, ARMC9, EPHB6, LINC00588, FLT3LG, MMP24, CFAP68,
MCF2L2, TULP2, NPHP1, FAM186A, CD7, SPTLC3, PLXND1, FRS3, GARNL3, C1orf105, ZBTB24, SMIM2, SLC1A2, MMP1, SCAND1, CD99, PGGHG, TAAR3P, MFNG, TBXAS1, FZD10, PCSK5, DOCK10, HMGXB4, CYP7A1,
IL7R, SCN8A, IL1RN, TRAF3IP3, IL17A, ZNF749, PPBPP2, CHRNA3, CAMK4, HOXB8, CRYBG1, TAF7L, SLC25A6, SH2D1A, CD2, SSTR1, SMPX, MTRF1L, ZNF157, LGALS13, SCRN3, MSH4, MYT1L, KRTAP9-9, CACNG2,
GLP2R, ABL2, TSR2, HSD3B1, TPRA1, PCDHB1, TLR5, CABP5, MTMR2, CD226, IL4R, NEB, KCNK13, NLGN4Y, OR2J3, GNAT2, MOG, EPPIN, RAB20, LAMA4, RCBTB2, EYA4, LRTM1, ASPHD1, YJU2,
OR2W1, DNAJC28, RFXANK, BTG4, L1TD1, POMT1, AIPL1, H2AC6, ZNF556, BBS4, NEUROD4, TCF7, MORC1, DHX58, KLRB1, ZDHHC8BP, PLEKHO1, CCL11, PSMB10, CIAO3, PTGER1, KLHL1, ZNF350, SLC75A1, POU4F3,
POLR2E, ADAMTS12, SMIM14, MAP3K20, DHFRP3, TBC1D2, FLNC, LAMB4, TAPT1, CCAR2, ARHGEF10, ASTN2, ZNF613, TNFSF4, TTN, ZNF79, ITGAX, STAG3L4, PTPRCAP, GGPS1, FRMPD1, CRYBG3, TNFRSF4, GABRR1, SLC25A31,
QSER1, CD8A, ATXN2, WNT3, GCNT4, IL2RG, SULT1E1, GPATCH4, EWSR1, GRM8, PSG4, PDC, MAB21L2, PLCL1, VSTM4, CHST7, ALG12, NXN, HCK, SMR3B, MTMR7, NEUROG3, DCUN1D2, A4GNT, IL5RA,
FGF20, CARD14, ASCC3, FSTL4, PTPRG, TMEM268, SOX30, KLRF1, KCNIP1, ZNF480, TP53AIP1, TTTY15, NR4A3, TACR3, CARMIL1, KLHL28, OTUD7B, CERT1, LRIT1, AMACR, AMELX, NEU2, POGLUT2, DCAF1, UTRN,
CD4, RPL15, CFP, MYOT, TNFRSF1B, PHOX2B, IL4, VASH2, WNT2B, OR6A2, CD160, CFD, HCN4, AUH, CD86, SPOCK2, PTGDR2, SPOUT1, NEFM, TRDN, CD209, CYLC2, BAIAP2, KRT38, FGL2,
ASIC1, RPL13P5, GPR75, PTPA, GZMA, TRIM48, KRTAP4-7, ZAP70, LILRP2, DEFA5, ATP5MC2, IFT38, PYGM, PKD1L1-AS1, VIPR2, CHGA, OR12D3, GUCY2C, ULK4
